# PABPC1L

Organism: Homo sapiens
Source: Harmonizome dataset CM4AI KOLF21J CRISPRi Gene Perturbation Atlas
Set type: gene perturbation
Association: gene-gene perturbation associations by differential expression of gene A following perturbation of gene B
Measurement: gene expression by RNA-seq

poly(A) binding protein, cytoplasmic 1-like.  (NCBI Entrez Gene Database, 80336)

Increased expression (284):
PVRIG, SH2D6, VSTM2B, MUC5B, UCP1, PLCH2, CD300A, SIGLEC1, SIGLEC9, XCL1, TLX3, FAM86B2, TOMM20L, NOXO1, TMEM240, SYCP1, NRN1, WEE2, LAPTM5, PLEK, FGF21, BSND, PLIN1, SPINK6, TMEM176A,
UGT1A7, UNC45B, BRINP3, SFTPB, TSHZ1, AIRE, ATG4A, ACY3, CRYAA, PRDM1, GAD1, CAMK1G, WAS, BTBD17, GPR78, CORO6, IL2RB, MISP, BAAT, SPATA31G1, F7, USP50, MS4A15, RGPD6, KHDC3L,
KCNE2, SYCE3, OC90, S100A1, TMEM184A, CIMAP2, CPHXL2, SQOR, ERVW-1, AVPR1A, ALX1, PNLIPRP2, MYH3, SIM1, SRGN, SLC2A2, LMNTD1, GUCY1A1, PLPP4, BNIP5, SPATA31H1, THSD8, IRF2-DT, LOC124906010, LOC124902436,
CFAP97D2, RAMACL, IHO1, CFAP276, RNF227, TAFA3, PROX2, NHLH1, ACTL6B, FAM186A, APOBEC4, ZAN, MYH13, ULBP3, SLC22A25, ARHGAP9, TRIM63, ZBTB16, VIT, PRB2, EXOC3L1, RGS21, PPM1M, SERPINA1, LY6K,
IMPG2, HTR3C, GATA2, GATA4, PARVG, LRRC72, LRRC70, PABPC1L2B, DDTL, PCDHA6, MEIG1, LCP2, KISS1, TEKT3, CCL14, ZMYND12, SFR1, BAHCC1, C2CD4D, ZNF471, CYP26B1, SLC45A1, FGR, NOS2, ITGA11,
PXT1, CMPK2, TCAP, ABHD1, ZCCHC18, PAG1, ERMN, CCDC27, GOLGA6B, ZNF132, CDHR5, TSNAXIP1, AKR1B10, BTNL2, GAGE10, CST1, SLC52A1, KCNF1, TBPL2, NCR3LG1, GABRR2, ALDH3B1, HUS1B, FBXO39, EBF2,
TAF7L, EFCAB3, RASGRF1, NRG4, ASCL3, IL17C, GBX2, HPGDS, GPR17, NLRP7, KLHDC1, CD226, C1orf185, MAFA, GSG1, PSD4, TSSK1B, EVI2A, ZNF837, SMPD1, SMPD3, POU4F1, KCNS1, MSLN, FOXP3,
SLC25A35, MYLK2, QRFP, PRAP1, HSD11B1, DLX3, AGAP9, LRRC38, TG, FAIM2, OR10G3, LDLRAD2, TGM1, GABRG1, TEX38, PSMA8, AGBL4, SAMD10, PIWIL2, VPS37D, WNT3, CEP19, SIRT2, ACP5, TMEM135,
LRP4, ZFPM1, CSGALNACT1, MYOZ1, TMEM272, ARHGAP30, FAM107A, KCNK17, SLC49A3, FLACC1, TMEM196, TP73, F13A1, EMC8, TAPT1, IQCB1, SMCHD1, LIG4, CDHR2, RPRML, CEBPD, LRRC37A, DGKA, THAP8, PET100,
IGLON5, ZNF626, ZNF383, CIAO2B, KCNJ3, KLHL22, AARS2, FAM13A, CRKL, ZNF428, EPHX3, PLEC, GAK, DNAJB9, PIRT, HIBADH, SEC22A, TMEM233, PHTF1, FBP1, SHC2, MOCS3, LRR1, HOOK3, STXBP6,
NOSTRIN, TNPO1, CCT7, PPP3R1, GPR137C, ZSWIM7, DCPS, YEATS2, MX2, ACTR8, PAN3, CLOCK, LDAF1, CARM1, EVC2, REEP3, ZNF717, SEPHS2, TENM3, GLYATL1, CCDC57, RAP2B, RRAGA, COL10A1, NPY5R,
OTX1, PHKA2, MEF2A, MAPK8IP1, USP40, CACHD1, MRTFA, KCNB2, EIF2B3

Decreased expression (143):
AIFM3 ONECUT2 TMEM74B HCN2 MC1R KCNK2 ARR3 SEMA3G KLF4 CARD6 LAIR1 CDH18 BOLL CELA2B CYP4Z1 BTLA SYNDIG1L ABI3BP RAI2 BMP1 PODNL1 STK31 SLC46A2 CHRNG ADAM29
NTRK2 TEX11 SPAG4 TTC29 PCSK1 AMN EFCC1 NSG2 SLC17A8 TEKTIP1 CD70 SPACA9 EXD1 CFAP126 ULK3 C1QL1 SBSPON CR2 PPP3CC TKFC GAL3ST4 ERP44 ZBTB7C COQ6 ZNF296
COLEC11 PF4 DOLK SLC7A11 INPP5A GABPB2 ZNF165 FAM234A VCF1 LYRM9 C10orf95 CUEDC2 POMGNT2 ALDH4A1 CHST8 SORD CFL1 STIP1 USP9X TNIP1 KMT5A GAL3ST1 CARHSP1 SLC6A11 PTPRJ
ATXN10 XBP1 MGST1 HMGA1 FUCA1 ZNF624 ZNF622 EHBP1 CCDC85B TMBIM6 UNC13A FANCA BHMT SHISAL1 EXOC3L2 TRIM59 KLF13 SMIM10L2A SSPN MGAT5B NOMO1 CYB5R4 NALF2 DNAJB7 CLEC2L
SEMA7A MANSC1 PMVK STIM2 SMIM20 ELOVL6 ALG1 JOSD1 KLRG2 IGDCC3 C3orf38 KIF27 ALG6 GMEB2 ADAMTS2 DNM3 CYP4V2 WNK3 C19orf12 KNSTRN CREB3L1 SLC25A37 CNP COPS2 THBS2
SAFB SORBS2 PDE4B TCF3 ADAM9 VDAC1 RAB15 OSTM1 DNAJB5 FAH ZNF813 ACTR1B SPINT1 LMO4 ZNF615 LPCAT2 DCLRE1A GM2A
